Gene set: CPC012 NPC 24H-s1030-10.0
Species: Homo sapiens
Database: Enrichr library LINCS L1000 Chem Pert
Set type: genes differentially expressed after treatment with a drug or compound
Resource: https://clue.io/

Up-regulated or higher (150):
- ABCA5 (ATP binding cassette subfamily A member 5)
- ABCG4 (ATP binding cassette subfamily G member 4)
- ABHD2 (abhydrolase domain containing 2, acylglycerol lipase)
- ACAT2 (acetyl-CoA acetyltransferase 2)
- ADAM17 (ADAM metallopeptidase domain 17)
- ADARB1 (adenosine deaminase RNA specific B1)
- ADCY9 (adenylate cyclase 9)
- AFF1 (ALF transcription elongation factor 1)
- AKAP9 (A-kinase anchoring protein 9)
- AKR1C2 (aldo-keto reductase family 1 member C2)
- ALOX5AP (arachidonate 5-lipoxygenase activating protein)
- APBA1 (amyloid beta precursor protein binding family A member 1)
- ARFGAP1 (ARF GTPase activating protein 1)
- ARL4C (ARF like GTPase 4C)
- ASB4 (ankyrin repeat and SOCS box containing 4)
- ASRGL1 (asparaginase and isoaspartyl peptidase 1)
- ATOSB (atos homolog B)
- ATP6V0E1 (ATPase H+ transporting V0 subunit e1)
- AZGP1 (alpha-2-glycoprotein 1, zinc-binding)
- BAX (BCL2 associated X, apoptosis regulator)
- BHMT2 (betaine--homocysteine S-methyltransferase 2)
- BTF3P11 (basic transcription factor 3 pseudogene 11)
- BZW1 (basic leucine zipper and W2 domains 1)
- C11orf71 (chromosome 11 open reading frame 71)
- C1QA (complement C1q A chain)
- C1QB (complement C1q B chain)
- C9ORF38
- CACNA1D (calcium voltage-gated channel subunit alpha1 D)
- CACNB2 (calcium voltage-gated channel auxiliary subunit beta 2)
- CALM1 (calmodulin 1)
- CCDC59 (coiled-coil domain containing 59)
- CCKBR (cholecystokinin B receptor)
- CCND2 (cyclin D2)
- CCT6A (chaperonin containing TCP1 subunit 6A)
- CD163 (CD163 molecule)
- CD44 (CD44 molecule (IN blood group))
- CD58 (CD58 molecule)
- CDC40 (cell division cycle 40)
- CDK10 (cyclin dependent kinase 10)
- CDK13 (cyclin dependent kinase 13)
- CDK5R1 (cyclin dependent kinase 5 regulatory subunit 1)
- CDO1 (cysteine dioxygenase type 1)
- CDYL (chromodomain Y like)
- CHMP6 (charged multivesicular body protein 6)
- CIB2 (calcium and integrin binding family member 2)
- CLDN15 (claudin 15)
- CLSTN1 (calsyntenin 1)
- CMPK1 (cytidine/uridine monophosphate kinase 1)
- CNMD (chondromodulin)
- COL1A1 (collagen type I alpha 1 chain)
- COPZ1 (coat protein complex I subunit zeta 1)
- CPNE3 (copine 3)
- CREBL2 (cAMP responsive element binding protein like 2)
- CRIM1 (cysteine rich transmembrane BMP regulator 1)
- DCTD (dCMP deaminase)
- DDX27 (DEAD-box helicase 27)
- DHRS12 (dehydrogenase/reductase 12)
- DICER1 (dicer 1, ribonuclease III)
- DLGAP4 (DLG associated protein 4)
- DNMT3L (DNA methyltransferase 3 like)
- ECEL1 (endothelin converting enzyme like 1)
- EDA2R (ectodysplasin A2 receptor)
- ELP4 (elongator acetyltransferase complex subunit 4)
- EMG1 (EMG1 N1-specific pseudouridine methyltransferase)
- EPHA3 (EPH receptor A3)
- EPOR (erythropoietin receptor)
- ERC2-IT1 (ERC2 intronic transcript 1)
- FBXO24 (F-box protein 24)
- FCER1G (Fc epsilon receptor Ig)
- FOXJ2 (forkhead box J2)
- FRS2 (fibroblast growth factor receptor substrate 2)
- GHR (growth hormone receptor)
- GLIPR1 (GLI pathogenesis related 1)
- GNAI3 (G protein subunit alpha i3)
- GOLGA1 (golgin A1)
- GRN (granulin precursor)
- GTSE1 (G2 and S-phase expressed 1)
- GUCY1A1 (guanylate cyclase 1 soluble subunit alpha 1)
- HGF (hepatocyte growth factor)
- HMCES (5-hydroxymethylcytosine binding, ES cell specific)
- HMOX2 (heme oxygenase 2)
- HPRT1 (hypoxanthine phosphoribosyltransferase 1)
- HSPH1 (heat shock protein family H (Hsp110) member 1)
- HUS1 (HUS1 checkpoint clamp component)
- IGHM (immunoglobulin heavy constant mu)
- KCNF1 (potassium voltage-gated channel modifier subfamily F member 1)
- KCNJ12 (potassium inwardly rectifying channel subfamily J member 12)
- KCNK10 (potassium two pore domain channel subfamily K member 10)
- LAMB4 (laminin subunit beta 4)
- MAP2K2 (mitogen-activated protein kinase kinase 2)
- MAP3K4 (mitogen-activated protein kinase kinase kinase 4)
- MBOAT7 (membrane bound acylglycerophosphatidylinositol O-acyltransferase MBOAT7)
- MEIS3P1 (Meis homeobox 3 pseudogene 1)
- MELK (maternal embryonic leucine zipper kinase)
- MINDY1 (MINDY lysine 48 deubiquitinase 1)
- MRPL12 (mitochondrial ribosomal protein L12)
- MTF2 (metal response element binding transcription factor 2)
- MTMR7 (myotubularin related protein 7)
- NBR1 (NBR1 autophagy cargo receptor)
- NCR3 (natural cytotoxicity triggering receptor 3)
- NEU2 (neuraminidase 2)
- NFKB2 (nuclear factor kappa B subunit 2)
- NOL3 (nucleolar protein 3)
- NOTCH1 (notch receptor 1)
- NPEPL1 (aminopeptidase like 1)
- NPY (neuropeptide Y)
- NR0B1 (nuclear receptor subfamily 0 group B member 1)
- NR0B2 (nuclear receptor subfamily 0 group B member 2)
- NSG2 (neuronal vesicle trafficking associated 2)
- NSUN6 (NOP2/Sun RNA methyltransferase 6)
- OPRM1 (opioid receptor mu 1)
- PAGR1 (PAXIP1 associated glutamate rich protein 1)
- PIK3R3 (phosphoinositide-3-kinase regulatory subunit 3)
- PKLR (pyruvate kinase L/R)
- PLEKHM1 (pleckstrin homology and RUN domain containing M1)
- PLXNA1 (plexin A1)
- PLXND1 (plexin D1)
- PPIL2 (peptidylprolyl isomerase like 2)
- PSME2 (proteasome activator subunit 2)
- PTMA (prothymosin alpha)
- RASGRF1 (Ras protein specific guanine nucleotide releasing factor 1)
- REEP4 (receptor accessory protein 4)
- RFPL2 (ret finger protein like 2)
- RFX1 (regulatory factor X1)
- RGS5 (regulator of G protein signaling 5)
- RIPOR1 (RHO family interacting cell polarization regulator 1)
- RPA1 (replication protein A1)
- RPL18 (ribosomal protein L18)
- RREB1 (ras responsive element binding protein 1)
- SERPINB13 (serpin family B member 13)
- SLC14A2 (solute carrier family 14 member 2)
- SLC26A1 (solute carrier family 26 member 1)
- SLC5A6 (solute carrier family 5 member 6)
- SMC1A (structural maintenance of chromosomes 1A)
- SOX11 (SRY-box transcription factor 11)
- SPINK2 (serine peptidase inhibitor Kazal type 2)
- SRC (SRC proto-oncogene, non-receptor tyrosine kinase)
- TCP10L3 (t-complex 10 like 3 (pseudogene))
- TFCP2 (transcription factor CP2)
- TMT1A (thiol methyltransferase 1A)
- TOR1A (torsin family 1 member A)
- UGGT1 (UDP-glucose glycoprotein glucosyltransferase 1)
- UTP14A (UTP14A small subunit processome component)
- VCAM1 (vascular cell adhesion molecule 1)
- WNT7A (Wnt family member 7A)
- WSB2 (WD repeat and SOCS box containing 2)
- ZNF586 (zinc finger protein 586)
- ZNF813 (zinc finger protein 813)
- ZNF816 (zinc finger protein 816)
- ZNF862 (zinc finger protein 862)

Down-regulated or lower (192):
CRK, ECPAS, ASCL1, YME1L1, PPP1CA, FOXM1, TWF2, CORO1A, CD55, HAX1, CRIPT, CILP, DBP, CACNA1I, CALML5, DENND3, COX7B, ADCK2, CALB2, IFRD1, ALX3, CDKN2D, CAND2, ECE2, BRF2,
AJAP1, CCNP, CALY, COBLL1, HSD17B11, AMACR, POP4, DFFB, EIF5A, HNRNPA3, MSH6, CRYBB2P1, ARHGAP32, AMIGO2, KDM4A, CTNND1, BAZ2A, CNOT6, CALM1, CYP1A1, AICDA, HBB, DPT, CROCCP3, NR3C1,
PUF60, ACTR5, ATP8B2, CRISP3, DDX43, DTNA, CLEC7A, IL12A, GLOD4, C1orf56, NTRK2, CDHR1, ACSL5, EAF2, NTRK3, CTDNEP1, TSSK2, FBXW12, RADX, CASP1, AASDHPPT, HLA-DQB1, BNIP3L, NRXN3, STAMBP,
RITA1, QKI, IGF1R, GYG2, EVX1, ALDH3A2, KIAA0319L, DCAF8, CAMK2G, HAVCR1, BLCAP, EMX1, ATP6V1C1, APOBEC3G, NOC2L, GABRR2, METRN, DNAJC9, ALDH6A1, CAD, BICD2, BMP4, EEA1, DIAPH1, CAPN3,
BEND5, RPL39L, ANK1, PSRC1, CPSF7, CHMP2B, KNL1, ABI2, CALU, TAF6, LBR, MTFR1, CCL17, H2BC12, CMAS, TSR3, CACYBP, CLTA, AKT1, TIMP3, TCF12, CRYZ, VCL, ADCY2, COL11A1,
DEFB1, HOXB8, TMPRSS3, KIFBP, CNPY2, ARHGAP33, MFNG, CLINT1, CEBPE, FRMPD4, HTR3A, COX7A2, ISG20L2, ABCC3, CCDC170, CRY2, ADAM28, RAB27A, MEST, NPR2, HOOK1, TOP2A, MAGI1, TMCO1, CHD3,
ETHE1, PIGB, SEC22B, MVB12B, TPD52L2, NAV2, ILK, ATP6V1D, UBE3B, NOX4, ID3, GFPT1, SNCA, ANAPC5, ASPH, COCH, CYFIP2, COL10A1, CD24, NRIP3, ERLIN1, COL16A1, ID4, CDC25B, CD68,
CHD4, KIF1C, ABCE1, GAPDH, LINC00574, ADGRE3, FOXD2, CREB1, FAM162A, KCNA6, GNAO1, NPAS2, FBLN1, BHLHE40, CHRNA4, ALDH1A3, ACSF2
